Organism: Homo sapiens
Source: Harmonizome dataset CM4AI KOLF21J CRISPRi Gene Perturbation Atlas
Set type: gene perturbation
Association: gene-gene perturbation associations by differential expression of gene A following perturbation of gene B
Measurement: gene expression by RNA-seq

Increased expression (261):
BAAT, CCDC42, B3GNT8, ATOH8, ZG16B, GALR3, CPLX1, SP5, MYL2, RNF183, HEPHL1, NPIPA8, NPIPA3, BSX, DLK2, C9orf152, LCN15, ACTL7A, CPB2, RLN1, NEUROG3, DYNAP, ITIH2, RTP4, TMEM88,
TSPAN1, CDCP2, BDKRB1, ZNF492, TMPRSS3, GREM1, KRT80, OIT3, IL17A, GPR37L1, LY6H, PRDM1, CSAG2, SPAG6, OSTN, FAM81B, HRG, ACADL, GPRASP1, ICAM2, RNF148, BIRC7, TFEC, RLBP1, HHEX,
GLIPR1L2, CAPN8, COL19A1, TPBGL, LILRA4, SELPLG, IL1R1, RHOXF2, CCDC121, CREB3L3, TLR9, TLR1, NHLRC1, OVOL3, KCNT1, CCDC93, SCRT2, TMEM236, UROC1, LRRD1, SLC6A5, HES7, AZGP1, GJB5, GJB3,
ABCB11, DMRTC1B, FAM156B, SCNN1G, MOV10L1, PABPC1L2B, PCDHB1, FGFBP1, CHRNG, SAMD11, SLC26A7, RXFP1, FMR1NB, ENTHD1, TMEM176A, FGL1, DDTL, GFI1, HPX, SEC14L3, P2RX1, COL6A5, TEX12, KLK6, FSHR,
PTPN20, HJV, SPATA46, IL40, VEGFD, SPINK9, SPATA3, CD53, GOLGA6L7, IRAG2, MAB21L3, VSIR, WNT7B, DEPP1, ITGA10, VSTM1, TF, MEPE, C10orf105, EZHIP, TTC29, DRC1, MB, GREP1, DPEP2NB,
THSD8, FAM151A, LCT, PSG8, CPLANE2, NYX, CCNP, CLEC20A, ERVV-1, RIN1, KLHDC1, CASQ2, LOC114841035, CLCNKB, AGR3, PRSS54, AANAT, CPO, ALAS2, GP1BA, PCDHGB4, IL17REL, ITGBL1, ACTA2, ACKR2,
SLC28A1, DUOXA1, ADM5, FGF18, ASB11, CMPK2, DCAF8L2, TECRL, PRRX1, FNDC8, CCL25, RTBDN, SERPINB12, C11orf96, HSD17B13, KLF2, C11orf97, DDC, EFCAB9, BPIFB1, EFCAB3, ZNF726, CST4, CEBPG, RAG2,
MT3, UNC93A, GRIN1, CLDN14, FATE1, BCCIP, P2RY11, GUCY1B1, DLG3, ATP2B1, GLYATL1B, GEMIN8, MYRF, GAREM2, ALG12, ZSCAN31, ZNF473, ANTXR1, MAPK3, TOP3B, GBGT1, BIVM, SMIM29, TAFA4, GGA1,
UBE2Q2, SLCO2B1, ZC3HC1, TANC2, SLC38A5, SUCLA2, ECH1, PCDHB9, ZNF706, LYAR, ARHGEF39, PRDM16, C1QL1, EXOSC6, PFKL, BLMH, SLC25A39, PSME4, UTF1, GNAT2, CD248, SFN, WLS, SHBG, B3GNT9,
WNT3, XKRX, MUC6, INO80C, PXDN, ZNF428, RASIP1, DLGAP1, RPUSD4, PPP2R2D, AK2, PLAAT5, GMPR, NUDT2, MAP1LC3A, NASP, OSGEP, SIPA1, PHLDA2, TDG, LASP1NB, TUBD1, PRCC, GATB, GNPTG,
INTS3, A4GALT, C2orf15, OAZ2, SLC50A1, ODAD2, NBPF10, PON2, MYO6, SKA3, EFCAB13

Decreased expression (114):
MS4A12, ABCA13, MAPK12, NAP1L5, KMO, ENPP6, TBPL2, CEP295NL, SPDYE6, CBFA2T3, ZNF534, RNF222, ICAM4, HNRNPA1L2, HES3, GPNMB, TICAM1, CHAD, TNFRSF10C, BTK, BTN3A3, TNFRSF11B, ABR, CMKLR1, APOBEC3H,
NFIX, FBXL22, CCN5, FLACC1, NKAIN2, MAP3K4-AS1, ZC3H11C, SEMG1, C1QTNF1, KLK5, NDNF, MIP, TTC16, ENTPD3, DDX21, PPP2R5C, LHFPL3, UHRF1, FNBP1L, NATD1, GIGYF1, TRAFD1, ABRAXAS2, SUSD4, SLC19A3,
RBMX, FARP2, PXMP2, TWNK, NME4, NMT2, UPK2, MAP7D2, ZNF43, TEX10, EIPR1, C1orf167, COL21A1, RPL36AL, LARP1, RGMA, STARD4, DNAH6, HACE1, SYT2, CHTOP, CFAP144, CD101, ATP5F1A, RARS1,
CAPN11, SCML1, UCK1, PCBP1, TLK1, GAS2, MTREX, AOX1, ANAPC13, RSU1, GCA, CSTF2, AIM2, RWDD2B, TMSB10, NQO1, PSKH1, ANXA3, SPRYD4, TRIM11, PIGW, SMARCAL1, SLC38A1, ESF1, ZNF404,
CDK2AP1, GNMT, SPTB, PLCXD2, ADCY7, PSMD11, CARD11, YLPM1, USP15, DIPK1B, TMEM131L, MRPL10, UBXN11, DLG4

Gene set: GCSAM
germinal center-associated, signaling and motility. This gene encodes a protein which may function in signal transduction pathways and whose expression is elevated in germinal cell lymphomas. It contains a putative PDZ-interacting domain, an immunoreceptor tyrosine-based activation motif (ITAM), and two putative SH2 binding sites. In B cells, its expression is specifically induced by interleukin-4. Alternative splicing results in multiple transcript variants encoding different isoforms. [provided by RefSeq, Jul 2008] (NCBI Entrez Gene Database, 257144)
